Set: CPC002 HA1E 6H-puromycin hydrochloride-10.0
Species: Homo sapiens
Database: Enrichr library LINCS L1000 Chem Pert
Set type: genes differentially expressed after treatment with a drug or compound
Resource: https://clue.io/

Up-regulated or higher (154):
ABCA5, ABCA6, ACTG1, ADCY2, ADCYAP1, ADRA2A, ADRA2B, ADRA2C, AGK, AGO2, AK2, AKR1B1, AKR1C3, AMDHD2, AMFR, ANGPTL2, ANKRD17, ANP32A, AP2S1, APEH, AQP1, ARC, ARHGAP35, ARHGEF3, ARID5B,
ARL4C, ARRB2, ASRGL1, ATP11A, ATP1A1, ATP1B2, ATP2B1, ATP5F1D, ATXN1, AURKA, BAP1, BCKDK, BCR, BID, BSPRY, C1QA, C1QB, C5, C6orf62, CACNG4, CACNG5, CALM1, CALU, CAPG, CARMIL1,
CASP6, CASP8, CBX3, CCKAR, CCL25, CCR9, CD244, CD40, CD59, CDH3, CDKN1C, CELF3, CEP76, CEP83, CERS4, CFH, CHMP1B, CLCNKB, CLDN7, CNTN1, COPS7A, COPZ2, CPD, CST8, CTF1,
CTSB, CUL9, CXCR3, DHRS7, DICER1, DKK3, DNAH9, DPM2, DPYSL3, DR1, DUSP5, ECD, EIF2S2, EMC7, EN1, ENDOU, ESR1, EZH2, FAIM, FAM149B1, FBXL12, FBXO9, FOXC2, GAPDH, GPR22,
GRM5, GTF2H2B, GYPA, HDAC6, HEMK1, HGD, HLF, HNF4G, HNRNPAB, HSD17B11, HSP90B1, HSPH1, IGFBP1, IGHM, JPT2, KCTD5, KIF5C, LOXL3, LSM14A, MARS1, MELK, MNAT1, MYOZ2, NABP1, NOX4,
NREP, NUP62, PAX8, PHGDH, PHKB, PLXNA1, PSIP1, PTMA, REX1BD, RFC2, RPA2, SFN, SH3BP5, SMNDC1, SPEN, SYK, TAF4, TBC1D1, TCP10L3, TRIM13, TSKU, UBE2C, UBQLN2, VWA7, WASHC3,
WASHC4, XBP1, ZNF586, ZXDB

Down-regulated or lower (89):
- ALDOA (aldolase, fructose-bisphosphate A)
- DSCR4 (Down syndrome critical region 4)
- JMJD7 (jumonji domain containing 7)
- CCL22 (C-C motif chemokine ligand 22)
- AICDA (activation induced cytidine deaminase)
- DHRS2 (dehydrogenase/reductase 2)
- HSD17B12 (hydroxysteroid 17-beta dehydrogenase 12)
- ZSCAN2 (zinc finger and SCAN domain containing 2)
- AKR1C1 (aldo-keto reductase family 1 member C1)
- KANSL1L (KAT8 regulatory NSL complex subunit 1 like)
- ADO (2-aminoethanethiol dioxygenase)
- SNHG20 (small nucleolar RNA host gene 20)
- CCDC40 (coiled-coil domain 40 molecular ruler complex subunit)
- ATP8B2 (ATPase phospholipid transporting 8B2)
- GM2A (ganglioside GM2 activator)
- GNAI2 (G protein subunit alpha i2)
- P4HA2 (prolyl 4-hydroxylase subunit alpha 2)
- CD52 (CD52 molecule)
- COX7A2 (cytochrome c oxidase subunit 7A2)
- HBS1L (HBS1 like translational GTPase)
- LINC00588 (long independently transcribed non-coding RNA 588)
- PLPBP (pyridoxal phosphate binding protein)
- GPR88 (G protein-coupled receptor 88)
- FH (fumarate hydratase)
- ASGR1 (asialoglycoprotein receptor 1)
- PLEKHH3 (pleckstrin homology, MyTH4 and FERM domain containing H3)
- ACAA2 (acetyl-CoA acyltransferase 2)
- GGA1 (golgi associated, gamma adaptin ear containing, ARF binding protein 1)
- C1orf116 (chromosome 1 open reading frame 116)
- BABAM2 (BRISC and BRCA1 A complex member 2)
- COX7C (cytochrome c oxidase subunit 7C)
- EGFR (epidermal growth factor receptor)
- COX5A (cytochrome c oxidase subunit 5A)
- H2BC8 (H2B clustered histone 8)
- ZNF79 (zinc finger protein 79)
- BNC2 (basonuclin zinc finger protein 2)
- BCKDHB (branched chain keto acid dehydrogenase E1 subunit beta)
- COX11 (cytochrome c oxidase copper chaperone COX11)
- CHN2 (chimerin 2)
- EXOG (exo/endonuclease G)
- CDC14B (cell division cycle 14B)
- OAZ2 (ornithine decarboxylase antizyme 2)
- NRG1 (neuregulin 1)
- CD7 (CD7 molecule)
- CEP97 (centrosomal protein 97)
- NAV2 (neuron navigator 2)
- COPB2 (coat protein complex I subunit beta 2)
- CALHM2 (calcium homeostasis modulator family member 2)
- ALDH9A1 (aldehyde dehydrogenase 9 family member A1)
- CLEC1B (C-type lectin domain family 1 member B)
- INKA2 (inka box actin regulator 2)
- ODR4 (odr-4 GPCR localization factor homolog)
- LYRM1 (LYR motif containing 1)
- DSP (desmoplakin)
- AKTIP (AKT interacting protein)
- CDK10 (cyclin dependent kinase 10)
- IGF2R (insulin like growth factor 2 receptor)
- APC2 (APC regulator of Wnt signaling pathway 2)
- CCSER2 (coiled-coil serine rich protein 2)
- ANGEL2 (angel homolog 2)
- GAPDH (glyceraldehyde-3-phosphate dehydrogenase)
- CACYBP (calcyclin binding protein)
- CALM1 (calmodulin 1)
- CLSTN1 (calsyntenin 1)
- CD68 (CD68 molecule)
- YWHAH-AS1 (YWHAH antisense RNA 1)
- ERG28 (ergosterol biosynthesis 28 homolog)
- PRUNE1 (prune exopolyphosphatase 1)
- COMT (catechol-O-methyltransferase)
- NUP133 (nucleoporin 133)
- GPATCH3 (G-patch domain containing 3)
- ZNHIT2 (zinc finger HIT-type containing 2)
- FOXM1 (forkhead box M1)
- KBTBD11 (kelch repeat and BTB domain containing 11)
- COLGALT2 (collagen beta(1-O)galactosyltransferase 2)
- C2orf68 (chromosome 2 open reading frame 68)
- DPYD (dihydropyrimidine dehydrogenase)
- C19orf53 (chromosome 19 open reading frame 53)
- ECEL1 (endothelin converting enzyme like 1)
- PCDH1 (protocadherin 1)
- FOXG1 (forkhead box G1)
- CSPG4 (chondroitin sulfate proteoglycan 4)
- CRNN (cornulin)
- CPNE6 (copine 6)
- ALOX5AP (arachidonate 5-lipoxygenase activating protein)
- CCT8L2 (chaperonin containing TCP1 subunit 8 like 2)
- APC (APC regulator of Wnt signaling pathway)
- CHIC2 (cysteine rich hydrophobic domain 2)
- APRT (adenine phosphoribosyltransferase)
